# Alda-1

Organism: Homo sapiens
Source: Enrichr library LINCS L1000 Chem Pert Consensus Sigs
Set type: genes differentially expressed after treatment with a drug or compound
Resource: https://maayanlab.cloud/sigcom-lincs/#/Download

Up-regulated or higher (244):
ACSL5, ACTL6A, ADIRF, ADSL, AFG2B, AIMP2, AK1, AKAP12, ALDH1A3, ALG6, AMMECR1, ANGEL2, AP2M1, APOBEC3G, APOH, ARL4A, ARPC1A, ARPP19, ASAP2, BAG2, BANF1, BCHE, C1QA, C1QB, C1QBP,
C2CD2, C7, CACNA2D2, CAPRIN2, CARMIL1, CASP4, CAV1, CAV2, CBR3, CCL19, CCNB2, CCND1, CCNE2, CD2, CD9, CDH1, CDK6, CENPX, CETN3, CHEK2, CHRDL1, CHTOP, CKS2, CLU, CNOT7,
COA3, CREB1, CRYM, CYP4B1, DCXR, DGUOK, DKK1, DTL, DUSP1, DUSP6, EED, EGR3, EIF1AX, ELK3, ELOVL6, ENC1, EPCAM, EREG, ERI2, EXOSC4, F2RL1, FABP1, FASTKD3, FBXO11, FKBP3,
FUS, G0S2, G3BP1, GEMIN6, GINS2, GPRC5A, GPX2, GPX3, GSTM3, HES1, HMOX2, HOXC10, HP, HSBP1, HSPA8, ID1, ID3, ID4, IFI27, IFI35, IGFBP2, IL33, INPP5F, ISG15, ITGAE,
JPT1, JUN, KCTD5, KEAP1, KLF10, KLHL9, KRR1, LANCL2, LAPTM4B, LBR, LRIF1, LRRC17, LSG1, LSM2, LSM5, LSM6, LXN, MAD2L1, MARCKSL1, MAT2A, MDK, MET, MIS18A, MNAT1, MOK,
MRPL12, MRPL35, MRPL58, MRPS11, MRPS12, MRTFB, MRTO4, MT1E, MT1F, MT1G, MT1M, MT1X, NAT1, NAV3, NDN, NDUFS3, NET1, NETO2, NIP7, NME1, NOL12, NOP16, NPY, NSL1, NUDT1,
NUP85, ODC1, OIP5, ORC5, ORC6, PAK1IP1, PARL, PHTF2, PIR, PLA1A, PLK2, PLN, PNP, POLD4, POLE2, POLR2G, POLR3K, PON2, POP4, POP5, PPP1CA, PPP1R1A, PRKACB, PRMT1, PRPF4,
PRPS2, PSMB10, PSMD2, PUDP, PUF60, PYCARD, RAD54B, RAE1, RASA1, RBM3, RBP1, RGS4, RNPS1, RPA3, RPL26L1, RPP40, RPS4Y1, RRM2, RRP15, RTN1, SCO2, SDHAF3, SELENOW, SERPINF1, SF3B3,
SFPQ, SHCBP1, SHQ1, SLC25A14, SMAD1, SMAD3, SMS, SMURF2, SNRNP25, SNRPE, SNRPF, SNX6, SP110, SRSF3, SRSF7, SST, TAGLN, TEK, TGFBR2, TIMM8B, TIPIN, TMEM177, TMSB15A, TOE1, TOX3,
TP53I3, TRA2B, TRIB2, TRMT5, TSPAN7, TTC19, TUBB6, UBE2E3, UBE2N, UGDH, UQCR10, USP13, USP46, USP7, VSIG4, WT1, ZCCHC10, ZNF586, ZWINT

Down-regulated or lower (245):
HECA CD55 SLC17A5 IRS2 MYO1D CHI3L1 TRIM29 RRAGD GNE CDKN1A GAB2 CCNG1 FNDC3B PLAC8 PPP1R13L AKR1C3 CEBPD RAB33A DUSP4 MXI1 SOD2 NPC1 ATF4 HDAC5 CREB3L2
SCPEP1 SIK1 INSIG1 TSC22D3 DUSP5 ARL4C RTN2 ZFP36L2 AHCYL1 WDTC1 ADA2 MAP7 LRP12 AFF1 TLN1 IGF1R CALR GFPT1 TKT CD74 NINL PPFIBP2 CBS RETREG1 GAS1
SCGB1D2 PROM1 CLIC4 GOLGB1 LRP2 SLC39A6 PLAAT3 RRBP1 SRGN STC1 FADS1 LARP6 SLC7A1 HILPDA DHCR7 FOXO4 SLC19A2 CGA CDK18 MAFF STC2 TRIB3 NDRG1 SLC2A3 TPP1
SLC1A3 FOXN3 POU2AF1 SEL1L MAPKAPK2 FAM117A CBLB TRAM1 RGCC DLG5 IL1RN UAP1L1 WBP2 S100A14 MSMO1 IFNGR1 DEPP1 PAX6 OPTN KLHL24 HMGCS1 LDHB ST18 RBM47 PSAP
SLC7A5 ARHGEF40 RCAN1 STX3 SLC46A3 EFNA1 GTPBP2 SLC39A14 NEU1 NPIPB3 BHLHE41 VEGFA PLEKHM1 ACKR3 TACC1 COL11A1 ADCY1 PDZK1 NHERF1 CLDND1 DTX4 CST4 ANKRD10 MYO6 PGGHG
CANX TSKU HEBP2 SHB CRABP1 VGLL4 HMG20B ENO2 HK2 LIMCH1 TACSTD2 HBP1 RABAC1 ZNF395 EDEM1 BMP2 IER3 ABHD4 TGFBR3 DDIT4 INSR MAPT EPB41L1 KRT17 SFRP1
PIM1 TFF1 CCNG2 DNAJB9 EFHD1 HERPUD1 SSR4 COL15A1 DSG3 TMEM45A MTA1 A2M BHLHE40 TNFRSF10B LDLR FOSL2 PTGS2 PITX1 GNAS PTP4A3 WIPI1 VLDLR LSS JUND CST1
WSB1 CXCL8 S100A8 DSC3 LPIN1 FASN SERINC1 CASP10 HYOU1 FARP1 RAB11FIP1 TPD52 IMPA2 ADM ZC3H12A TICAM1 SCD ADO GLRX NAMPT S100A12 IFI30 NFIL3 MYOF HSD17B14
FLNB SCD5 FADS2 MUC2 SCGB2A2 CEBPB CSF3R ACBD3 ZDHHC11 TNFAIP6 HDLBP TMEM140 CALML3 BASP1 PTPRD GABRP APBB2 IGF2R PNMA2 KIF13B CXCL5 PDZK1IP1 AP3D1 MZB1 CD46
FBLN2 HSPA4L ARFGEF2 RNF19B ZFP36 COL9A2 ATF3 RRAGC MBOAT7 MMP1 HMOX1 MTMR11 GABARAPL1 DAP NFKBIA STON1 COPA DRAM1 HLA-DQA1 MME
